Organism: Homo sapiens
Source: Harmonizome dataset Carcinogenome Chemical Perturbation Carcinogenicity Signatures
Set type: small molecule perturbation
Association: gene-small molecule perturbation associations by differential expression of gene following small molecule perturbation
Measurement: gene expression by L1000 assay

Increased expression (86):
CEBPA, PPARG, SLC5A6, IDE, ACAA1, BECN1, CRYBG1, RAB31, DHRS2, TRIM13, HBB, FZD7, TRAPPC6A, MTRF1, RHBG, RAB27B, ARL4A, DBI, GHR, NOD2, CCNA1, HLA-DRA, IFIT5, CCNB1, IGHMBP2,
AGL, TRIM52, CACNA2D3, CEP15, TUBD1, SERPINB4, GNA15, EFHD1, DENND10, RDH14, HSDL2, S100A7, TDRD3, TMEM254, SLC35A3, MFF, EPHA4, PUS7L, LARS1, SIGLEC15, CYP20A1, PYROXD1, DET1, NME6, HAT1,
RIPPLY2-CYB5R4, FLG, JAK2, TSTD2, RIDA, SLC25A13, CYP19A1, GFPT2, ERLIN2, LIN7B, HBA1, COL5A2, LYRM2, LORICRIN, COL6A3, OCA2, KRT2, CMAS, MTHFD2L, EPHX3, LARP7, LYRM1, GSTM2, SLC9A2, DMXL1,
IFIT3, GSTK1, CETN2, MPC2, IL15, SLC16A5, TSC1, PARP8, LIFR, SDHD, DYNC2LI1

Decreased expression (86):
EXOSC4, PCCB, AKT1, CCDC86, TUBA4A, RPS6KA1, ABCF3, ACOT9, PCNA, OXA1L, PPP2R5E, PLK1, TLCD3A, PLOD3, SGK1, KRT14, STXBP2, MSN, GFUS, ARPP19, CDC20, SHC1, MCOLN1, NUDC, ETFB,
MT2A, PSMG1, ARID4B, VOPP1, FPGS, AMDHD2, MTA1, NISCH, PNKP, OSBPL10, TGFBR2, VPS37B, PNPLA6, KIF2C, CARMIL1, SEC61A1, AKAP12, AXIN1, PAFAH1B3, MGAT4B, PSMD2, DBN1, ALDH1A3, TIMM44, SNX7,
NIPSNAP1, MVP, ANKRD10, SMTN, FOXK2, SORBS3, PRMT5, KLC1, DDB1, MRPL30, CIAPIN1, CARM1, PGGHG, PANK4, FOSL1, LOC112694756, SAC3D1, VAT1, NT5DC2, TWF2, TNIP1, ILK, MAP1S, PARP3, DEF6,
PRKCD, MNT, RIC8A, DUSP4, DDIT4, ABCA7, IGFBP6, MRPL37, CDR2L, COG4, IER3

Gene set: CRCGN017_MCF10A.WT.HP_24H:N15
phenacetin 10.94 um perturbation at 24 h in MCF10A.WT.HP (Carcinogenome)
